AK136742 experiment 23
Mus musculus, LncRNA2Target, expression changes after lncRNA knockdown or overexpression

Genes that go up (1676):
1110004F10Rik, 1110038F14Rik, 1810009A15Rik, 1810055G02Rik, 2010204K13Rik, 2410004B18Rik, 2610524H06Rik, 3110040N11Rik, 3110070M22Rik, 4930429B21Rik, 4933428G20Rik, 5730408K05Rik, Aaas, Abcb1b, Abcc1, Abce1, Abcg2, Abhd8, Abi1, Abi3bp, Abracl, Ackr3, Acp1, Acsl4, Acta1,
Acta2, Actg2, Actl6a, Actn1, Actn4, Actr2, Actr3, Acvr1, Acvrl1, Ada, Adam19, Adam9, Adamts4, Adat2, Adcy7, Adgra3, Adora2b, Adrb1, Adsl, Afg2a, Agfg1, Ahr, Aimp2, Ajuba, Ak1,
Akap12, Akip1, Akr1b8, Akr1c18, Akt3, Aldh18a1, Alpl, Amotl2, Ampd2, Ampd3, Anapc4, Ang, Ang2, Ank3, Ankrd1, Anln, Anxa1, Anxa2, Anxa3, Anxa5, Anxa8, Aopep, Ap1ar, Apaf1, Apbb1,
Apln, Aplp1, Apod, Appl1, Aprt, Aqp1, Arf2, Arhgap1, Arhgdib, Arhgdig, Arhgef25, Arhgef28, Arhgef3, Arhgef5, Arid5a, Arl14ep, Arl4c, Arl5a, Arl6, Arl6ip6, Arl8a, Armcx2, Arpc2, Arpc4, Arrdc4,
Asap1, Ash2l, Asnsd1, Ate1, Atp11a, Atp13a3, Atp1a1, Atp1b1, Atp2c1, Atp5if1, Atp6v0e2, Atxn1, Aurka, Aurkb, Avpr1a, Axl, B3galnt1, B3galt6, B3gnt5, B4galt4, B4galt6, Bach2, Bag2, Bag3, Bambi,
Bard1, Basp1, BC028528, Bcap29, Bcar1, Bcat1, Bcl10, Bcl3, Bdnf, Bex1, Bex3, Bhlhe22, Bin1, Birc5, Blm, Blzf1, Bmp1, Bmpr1a, Bmpr2, Bnip2, Bok, Bpgm, Brix1, Btbd10, Bub1,
Bub3, C1galt1, C1qa, C1qb, C1qtnf3, C1qtnf4, C920021L13Rik, Ca8, Caap1, Cables2, Cacna1a, Cacna1c, Cacybp, Calcrl, Cald1, Calhm2, Calhm5, Camk2g, Caml, Cand1, Cap1, Capg, Caprin2, Capzb, Carmil1,
Casp12, Casp2, Casp4, Casp7, Casp8, Casp8ap2, Cast, Cavin3, Cavin4, Cbarp, Cbr3, Cbx1, Ccdc102a, Ccdc127, Ccdc34, Ccdc43, Ccdc59, Ccdc6, Ccdc82, Ccdc86, Ccdc88a, Cck, Ccl11, Ccl2, Ccl6,
Ccl7, Ccl9, Ccn1, Ccn2, Ccn3, Ccn4, Ccn5, Ccna2, Ccnb1, Ccnc, Ccnd1, Ccne2, Ccnf, Ccng1, Cct2, Cct5, Cct6a, Cct7, Cct8, Cd109, Cd24a, Cd276, Cd44, Cd53, Cd55,
Cd59a, Cd68, Cd9, Cda, Cdc20, Cdc42, Cdc6, Cdc73, Cdca4, Cdca7, Cdh10, Cdh6, Cdipt, Cdk1, Cdk18, Cdk2, Cdk7, Cdkn2b, Cds2, Cdt1, Cebpd, Celf4, Cemip2, Cenpa, Cenpc1,
Cenph, Cenpq, Cenpt, Cep19, Cep295nl, Cfap20, Cfap36, Cfdp1, Cfl2, Cgref1, Ch25h, Chaf1b, Chd1, Chek1, Chic1, Chic2, Chl1, Chmp1b, Chmp1b2, Chmp5, Chordc1, Chrnb1, Chst1, Chst14, Chst2,
Chtf18, Cibar1, Cip2a, Cited2, Ckap2, Ckap4, Ckap5, Cklf, Cks1b, Clba1, Clcf1, Cldn15, Clec4d, Clic1, Clint1, Clk1, Clns1a, Cltb, Cmah, Cmtm3, Cmtm6, Cmtm7, Cmtr2, Cnn1, Cnn2,
Cnn3, Cnot7, Col12a1, Col14a1, Col7a1, Col8a1, Copb2, Cops2, Coro1c, Cox18, Cox6b2, Cpe, Crct1, Creb1, Creb3l2, Creb3l4, Creld2, Crim1, Crip2, Crlf1, Crlf3, Cryab, Crybg3, Csf1, Csf1r,
Csgalnact1, Csgalnact2, Csnk1a1, Csrp1, Csrp2, Cstf3, Ctbp2, Ctdp1, Ctla2a, Ctla2b, Ctnnd1, Ctps1, Ctss, Cttnbp2nl, Cxcl1, Cxcl14, Cxcl5, Cyba, Cybc1, Cyp1b1, Cyp2f2, Cyp3a44, Dact1, Dapp1, Dars1,
Dbf4, Dbn1, Dbr1, Dcaf13, Dcbld1, Dck, Dclre1b, Dctn6, Dcxr, Ddit4l, Ddr1, Ddx1, Ddx10, Ddx20, Ddx21, Ddx39a, Ddx46, Ddx52, Dennd2b, Depdc7, Dhfr, Dhx15, Dhx30, Diaph3, Dis3,
Dlg1, Dlg3, Dlg5, Dlgap5, Dlx2, Dnaja4, Dnajb4, Dnajc10, Dnajc12, Dnajc2, Dnajc3, Dnmt1, Dnmt3l, Dnph1, Dok1, Donson, Dpysl3, Dr1, Dstn, Dtl, Dtwd1, Dtymk, Dusp1, Dusp12, Dusp6,
Dusp8, Dut, Dvl2, Dync1i2, Dync1li1, Dynlt3, Dysf, E2f6, E2f8, Ebna1bp2, Ect2, Edc4, Eed, Eef1e1, Efcab7, Efemp2, Efhd2, Efna4, Efnb2, Efs, Eftud2, Ehd4, Eid1, Eif4a3, Elavl1,
Elk3, Eloc, Emb, Emcn, Emd, Eme1, Emg1, Emp1, Enah, Enc1, Eng, Enoph1, Enpp1, Enpp3, Entpd7, Entrep3, Epb41l3, Eps8, Ercc3, Ercc6l, Ereg, Errfi1, Esd, Esf1, Esm1,
Etaa1, Etf1, Ets1, Etv6, Exo1, Exosc1, Exosc10, Exosc9, Ext1, Ezh2, Ezr, F2r, F3, Fabp7, Faim, Fam111a, Fam133b, Fam13c, Fam174a, Fam216a, Fam234b, Fam43a, Fam91a1, Fancf, Far1,
Farp1, Fas, Fblim1, Fbln5, Fbxo11, Fbxo17, Fbxo25, Fcgr3, Fer, Fermt2, Fes, Fez1, Fez2, Fga, Fgf18, Fgf2, Fgf7, Fhdc1, Fhl2, Fignl1, Fip1l1, Fkbp11, Fkbp1b, Fkbp3, Fli1,
Flna, Flnb, Flnc, Flt1, Fmn1, Fmnl3, Fmod, Fnbp4, Fndc10, Fosl1, Foxc1, Foxc2, Foxg1, Foxp1, Frat2, Frk, Frmd6, Fscn1, Fst, Fstl1, Fstl3, Fubp1, Fyn, Fyttd1, Fzd1,
Fzd7, Gabpb1, Gabrb1, Gadd45b, Gadd45g, Galk1, Galnt2, Galnt4, Gart, Gas5, Gask1b, Gclc, Gclm, Gcnt2, Gdf11, Gdf15, Gdi1, Gdnf, Gemin2, Gfpt1, Gfpt2, Ggact, Ggh, Ggta1, Gins1,
Gjb2, Gjb5, Gjc1, Gldc, Glipr1, Glipr2, Gm12115, Gmnn, Gmpr2, Gnai3, Gnb4, Gng10, Gng11, Gng12, Gnl3, Gnpda2, Golim4, Golph3, Golt1b, Gopc, Gorasp2, Gpn3, Gpr137b, Gpr153, Gpr180,
Gpx1, Gpx8, Grb14, Grem1, Grem2, Grwd1, Gspt1, Gsr, Gss, Gsta4, Gstm5, Gsto1, Gt(ROSA)26Sor, Gtf2e2, Gtf2h2, Gtf3c6, Gtpbp4, Gtse1, Guca1b, Gzme, H2az1, Hars1, Has1, Has2, Hat1,
Haus1, Haus5, Haus6, Haus7, Haus8, Hbegf, Hck, Hdgfl3, Hells, Hes1, Hgf, Hif1a, Hilpda, Hmces, Hmga2, Hmgxb4, Hnrnpab, Hnrnpd, Hnrnpl, Hnrnpll, Hnrnpm, Homer3, Hook2, Hoxa1, Hoxa3,
Hoxb2, Hoxc13, Hoxd8, Hpcal1, Hpf1, Hs2st1, Hs3st1, Hs6st2, Hspa1b, Hspa2, Hspb7, Htra2, Hus1, Hypk, Icam1, Ice1, Id1, Id2, Id3, Ier3, Ier3ip1, Ier5, Ifnar1, Ift25, Ift27,
Ift57, Ift74, Ift80, Igfbp2, Igfbp7, Il10rb, Il13ra1, Il13ra2, Il18, Il18rap, Il1r1, Il1r2, Il1rl1, Il1rn, Il33, Il6, Ilf2, Ilk, Imp4, Impa1, Impdh2-ps, Incenp, Inhba, Inhbb, Ino80e,
Inpp1, Ints5, Ints8, Ipo5, Iqcc, Iqgap2, Isy1, Itga5, Itga9, Itgav, Itgb1, Itgb5, Itm2c, Jak2, Jam2, Jam3, Junb, Kank3, Kcnab1, Kcne4, Kctd10, Kctd11, Kctd5, Kdelr2, Kdelr3,
Kdm1a, Kdm3a, Khdrbs3, Kif11, Kif22, Kif2a, Kif4, Kitl, Klc1, Klc3, Klf16, Klf4, Klf7, Klhdc8a, Klhl26, Klhl5, Klk8, Kpna3, Kpna4, Kpnb1, Krit1, Krr1, Krt19, Krt20, Krt7,
Krtap8-1, Krtdap, Kti12, Lamc2, Larp6, Lasp1, Lats2, Lbh, Lbr, Lce1h, Lclat1, Lefty1, Lif, Lig1, Lima1, Limd2, Lims1, Lims2, Lin7c, Litaf, Lmcd1, Lmnb1, Lmod1, Loxl1, Loxl3,
Lrr1, Lrrc42, Lrrc8c, Lrrfip1, Lrrk2, Lsm3, Lsm8, Lsp1, Ltbp1, Ltbp2, Ltf, Luc7l3, Lxn, Ly6a, Lyar, Lyz2, M6pr, Mab21l1, Mad2l1, Maff, Maged1, Magee1, Magoh, Magohb, Mak16,
Man1a, Man1a2, Manf, Map4k3, Map4k5, Mapk7, Marcksl1, Mastl, Mbip, Mcfd2, Mcm10, Mcm2, Mcm3, Mcm4, Mcm5, Mcm6, Mcmbp, Mcpt8, Mcub, Mdfic, Mdk, Mdm2, Mea1, Med10, Med17,
Med19, Med21, Med23, Med28, Med31, Med6, Med7, Medag, Meis1, Melk, Meox2, Mfap5, Mgat2, Mgp, Mical2, Mis12, Mis18a, Mis18bp1, Mlf1, Mllt11, Mmgt2, Mmp17, Morc3, Mphosph6, Mplkip,
Mri1, Mrpl52, Mrtfa, Mrtfb, Ms4a6d, Ms4a7, Msh2, Msh6, Msl3, Msl3l2, Msn, Mtap, Mtbp, Mtmr2, Mtpn, Mtrex, Mutyh, Myadm, Mybbp1a, Myc, Myef2, Myh9, Myl12a, Myl9, Mynn,
Myo1b, Myof, Myzap, N4bp1, Naa35, Nab2, Nae1, Naf1, Nanos1, Nans, Nap1l1, Nap1l2, Nap1l3, Nars1, Nasp, Nat8f1, Nav2, Ncam1, Ncapg, Ncaph, Ncoa3, Ncoa5, Ncs1, Ndc1, Nde1,
Ndel1, Ndfip2, Ndn, Ndrg4, Necap1, Nectin2, Nectin3, Nedd9, Nek6, Nek7, Nelfa, Nelfe, Nfatc1, Nfe2l2, Nfkbiz, Nfxl1, Ngdn, Ngf, Niban2, Nifk, Nipsnap3b, Nlgn2, Nlrp3, Nmd3, Nmt2,
Nnat, Nnt, Noc3l, Nol11, Nop14, Nop16, Nop2, Nop58, Nop9, Nox4, Npy, Nqo1, Nr4a1, Nras, Nrcam, Nsg1, Nsmce1, Nsmce4a, Nsun2, Nt5c, Ntn4, Nucb2, Nucleolin, Nudcd1, Nudcd2,
Nudt4, Nuf2, Nup107, Nup153, Nup155, Nup160, Nup37, Nup43, Nup58, Nup62, Nup85, Nup88, Nup98, Nusap1, Nvl, Nxn, Nxt1, Oat, Ofd1, Olfml3, Olr1, Orc1, Orc5, Ormdl1, Osmr,
Osr1, Ostc, Otub1, P3h4, Pa2g4, Pacrgl, Pafah1b3, Paip1, Pak1, Pakap, Palld, Pals2, Panx1, Pappa, Papss1, Pard6g, Parp8, Parva, Patz1, Pbdc1, Pbk, Pbx3, Pcbp3, Pcbp4, Pcdh7,
Pcdhb17, Pcdhb22, Pcid2, Pclaf, Pcolce2, Pdcl, Pdcl3, Pde12, Pde2a, Pde4b, Pdgfa, Pdgfc, Pdgfra, Pdia5, Pdk3, Pdlim1, Pdlim2, Pdlim4, Pdlim5, Pdlim7, Pdpn, Pdzrn3, Pea15a, Peak1, Peg12,
Penk, Perp, Pex39, Pfn2, Pgam5, Pgf, Pgm1, Pgpep1, Phc2, Phlda1, Phldb1, Phldb2, Phlpp1, Phtf1, Pi15, Pias2, Pigf, Pigm, Pik3c2a, Pinx1, Pip4k2a, Pitpna, Pja1, Pja2, Pkm,
Pkp2, Pla2g4a, Plac8, Plaur, Plec, Plekha2, Plekha3, Plekhg2, Plekho1, Plk2, Plk4, Plpp1, Pls3, Plxdc2, Pmaip1, Pmepa1, Pml, Pnck, Pnliprp2, Pno1, Pnp, Poglut1, Pola1, Pola2, Pold1,
Pold3, Pold4, Pole2, Polk, Polm, Polr1b, Polr1d, Polr1e, Polr1h, Polr2b, Polr2d, Polr2h, Polr2i, Polr3a, Pop4, Pot1a, Ppan, Ppbp, Ppig, Ppih, Ppm1d, Ppp1r11, Ppp1r14a, Ppp1r18, Ppp1r8,
Ppp2cb, Ppp2r1a, Ppp2r2a, Pprc1, Praf2, Prc1, Prcp, Prdx2, Prdx4, Prep, Prepl, Prg4, Prim1, Prim2, Prkacb, Prkar1b, Prkg2, Prkx, Prmt2, Prmt3, Prmt5, Prmt6, Procr, Pros1, Prpf3,
Prpf31, Prps1l3, Prps2, Prr13, Prrc1, Prrx1, Prss23, Psip1, Psma2, Psmc3ip, Psmc6, Psmd10, Psmg2, Pspc1, Psrc1, Pstpip1, Ptbp1, Ptbp2, Ptbp3, Pter, Ptger4, Ptgfr, Ptgir, Ptgis, Ptgr1,
Ptgs1, Ptgs2, Ptpn12, Ptpn14, Ptpn2, Ptpn9, Ptprf, Ptprg, Ptprk, Ptprn, Ptprz1, Ptrh1, Ptx3, Pum2, Pus3, Pus7, Pvr, Pvt1, Pwp1, Pxn, Pycr2, Rab11a, Rab20, Rab21, Rab23,
Rab29, Rab2a, Rab30, Rab32, Rab33b, Rab40c, Rab8b, Rabgef1, Rac1, Rad1, Rad51, Rad51ap1, Rai14, Ralgapa1, Ranbp1, Rap1b, Rap2a, Rapgef3, Rarres2, Rars1, Rasa1, Rasl11b, Rasl12, Rassf1, Rassf7,
Rbbp6, Rbbp9, Rbl1, Rbm14, Rbm18, Rbm22, Rbm42, Rbm43, Rbm7, Rbm8a, Rbms1, Rbmx2, Rbp1, Rbpj, Rcc1, Rce1, Rchy1, Rcn1, Rcn2, Rdh10, Rela, Relb, Rell1, Rem1, Reps1,
Rexo2, Rfc3, Rfc4, Rfc5, Rgs16, Rgs17, Rgs19, Rgs4, Rhebl1, Rhod, Rian, Ric8a, Rilpl1, Rin1, Riok1, Riok2, Ripk2, Ripk3, Rlf, Rmp64, Rn18s, Rnase4, Rnaseh1, Rnd3, Rnf128,
Rnf145, Rnf149, Rnf19b, Rnf2, Rnmt, Rnpc3, Robo1, Rock2, Ror2, Rp2, Rpa1, Rpa2, Rpa3, Rpap2, Rpap3, Rpf1, Rpf2, Rpl14, Rpl5, Rpn1, Rpp30, Rps27l, Rps4l, Rps6, Rps6ka4,
Rrad, Rras2, Rrm1, Rrm2, Rrp15, Rrp36, Rrp7a, Rrp8, Rsl1d1, Rsu1, Runx1, Rusc2, Rxylt1, Ryk, S100a16, S100a4, S100a6, Samd4, Sap30, Sass6, Scamp1, Scarb2, Scel, Scn3b, Scx,
Sdc1, Sdc2, Sdc4, Sec11c, Sec13, Sec23a, Sec23b, Sec24d, Selenoh, Selenom, Selenos, Selenow, Septin7, Serpina3c, Serpina3g, Serpinb1a, Serpinb2, Serpinb6a, Serpinb6b, Serpinb9, Serpinb9b, Serpine1, Serpine2, Serpini1, Sertad1,
Sf3a3, Sf3b3, Sf3b5, Sf3b6, Sfmbt2, Sfpq, Sfrp1, Sfrp2, Sgk1, Sgo1, Sgpp1, Sgtb, Sh3bgr, Sh3bgrl3, Sh3bp4, Sh3kbp1, Sh3yl1, Shcbp1, Sik1, Sin3b, Sipa1l2, Sir2l1, Siva1, Ska2, Skap2,
Skil, Skp2, Slbp, Slc10a3, Slc15a4, Slc20a1, Slc25a13, Slc25a24, Slc25a47, Slc27a3, Slc2a1, Slc30a7, Slc39a14, Slc39a6, Slc66a2, Slc7a11, Slc7a3, Slco2a1, Slco3a1, Slf1, Slpi, Smad1, Smad4, Smad6, Smad7,
Smarcad1, Smc2, Smc3, Smc4, Smc5, Smim3, Smim30, Smn1, Smndc1, Smoc2, Smpdl3b, Smtnl1, Smu1, Snai1, Snap23, Snap47, Snapc3, Snhg16, Snhg5, Snhg8, Snord14e, Snord22, Snrnp40, Snrnp48, Snrpa1,
Snrpb2, Snrpd1, Snx18, Snx4, Soat1, Socs3, Socs5, Socs6, Sox11, Sp3, Spag5, Spart, Spcs3, Spdl1, Specc1, Speer3, Sphk1, Spop, Spp1, Sprr2h, Sprr2k, Spry1, Spry2, Spryd7, Srfbp1,
Sri, Srp9, Srsf1, Srsf10, Srsf2, Srsf3, Srsf7, Srsf9, Srxn1, Ssb, Ssr1, Ssrp1, St3gal2, St7, Stag1, Stam, Stard13, Stard3nl, Steap1, Stil, Sting1, Stk24, Strap, Strn3, Stx12,
Stx7, Suox, Supt20, Susd6, Suv39h2, Swap70, Syce2, Syncrip, Synpo, Sytl2, Tacc3, Taf1a, Tagln, Tagln2, Tamm41, Tardbp, Tasor2, Tasp1, Tbc1d19, Tbca, Tbcb, Tbpl1, Tbx18, Tceal8, Tceal9,
Tcerg1, Tcf12, Tcf3, Tcof1, Tctn2, Tead1, Tead2, Ten1, Terf1, Tes, Tex10, Tex11, Tfdp1, Tfec, Tfpi, Tfpi2, Tgds, Tgfb1i1, Tgfb2, Tgfb3, Tgfbr1, Thbd, Thbs1, Thbs2, Thoc1,
Thoc7, Thop1, Thumpd3, Thy1, Thyn1, Tiam1, Timeless, Timp1, Timp3, Tinagl1, Tinf2, Tipin, Tiprl, Tirap, Tk1, Tk2, Tll1, Tm4sf1, Tm9sf3, Tmcc2, Tmem100, Tmem106b, Tmem121, Tmem123, Tmem128,
Tmem165, Tmem184c, Tmem185a, Tmem19, Tmem209, Tmem263, Tmem267, Tmem35a, Tmem37, Tmem45a, Tmem47, Tmem51, Tmem63a, Tmod3, Tmpo, Tmsb4x, Tmtc4, Tnc, Tnfaip1, Tnfaip2, Tnfaip6, Tnfrsf10b, Tnfrsf12a, Tnfrsf18, Tnfrsf1a,
Tnfsf11, Tnfsf9, Tnk2, Tnnc1, Top2a, Topbp1, Tor1b, Tor4a, Tpbg, Tpd52, Tpd52l1, Tpm1, Tpm2, Tpm4, Tppp3, Tprkb, Tpst2, Tpx2, Trac, Traf3, Traf7, Tram1l1, Trappc4, Trdmt1, Trim16,
Trim27, Trim28, Trim39, Trim59, Trip13, Trip6, Trmt10a, Trmt2a, Trp53bp1, Tsc22d1, Tsc22d4, Tsg101, Tsku, Tslp, Tspan2, Tspan4, Tspan5, Tspan6, Tsr1, Ttc19, Ttc39b, Ttk, Ttll1, Tubb2a, Tubb3,
Tubb5, Tubb6, Tubgcp3, Tubgcp5, Tug1, Twf1, Twf2, Txn1, Txnl1, Txnrd1, Tyrobp, Uap1, Uba2, Ube2t, Uck2, Ugcg, Ugdh, Uggt2, Uhrf1, Unc5b, Usp14, Usp15, Usp21, Usp39, Usp47,
Utp11, Utp18, Utp20, Utp3, Utp4, Vamp5, Vamp8, Vangl2, Vash2, Vasn, Vbp1, Vcam1, Vcan, Vcl, Vdr, Vegfc, Vmp1, Vnn1, Vopp1, Vps36, Vps4a, Vrk1, Vstm2a, Vsx2, Wasf1,
Wdhd1, Wdr1, Wdr36, Wdr43, Wdr75, Wdr77, Wipf1, Wls, Wnt11, Wnt2, Wnt5a, Wrap73, Wrnip1, Wsb1, Wwp1, Xpo1, Yap1, Yipf5, Yy1, Zc3h14, Zc3h7a, Zcchc18, Zcchc9, Zdhhc16, Zdhhc20,
Zfp105, Zfp239, Zfp276, Zfp281, Zfp334, Zfp35, Zfp37, Zfp410, Zfp451, Zfp51, Zfp52, Zfp53, Zfp566, Zfp644, Zfp81, Zfp90, Zfp944, Zfp948, Zmym1, Zng1, Znrd2, Zswim6, Zswim7, Zwilch, Zwint,
Zyx

Genes that go down (1582):
Irx1, Vac14, Rtf2, Rin2, C1s1, Idh3g, Ifi27l2a, Abhd16a, Gstt1, Idh3b, Prxl2a, Uqcrc1, Mlx, Nfkbil1, Hoxa10, Zbtb16, Hsd3b7, Atpaf2, Fmc1, Zbtb20, Gdpd1, Cyp4v3, Fbxl20, Cgnl1, Zfyve26,
Brwd1, Pi16, Ca3, Mterf4, P2rx4, Pltp, Klhl36, Zbtb7a, Gria4, Wdr62, Gstz1, Ttpa, Thra, Rxrb, Acox1, Sult1a1, H1f2, Ca5b, G6pdx, Gpnmb, Htra3, Tlcd1, Bbln, Mpzl2, Nrg4,
Acp5, C1qtnf1, Scd3, Pccb, Lman2, Vipas39, AI464131, Ehhadh, Jmjd8, Pxmp2, Acsf3, Vegfd, Akap8l, Enpp2, Ngfr, Noct, Irf4, Pigq, Itih5, Tmem143, Stard8, Cisd1, Esrra, Mest, Col5a1,
Sema3f, Mrap, Adrb3, Ca13, Capn3, Klb, Itga6, Acvr1c, Mmd, Mrpl20, Ppox, Ivd, Lsm1, Smpd2, Loricrin, Cxcl16, Dlx1as, Mxd4, Shfl, Cdk2ap2, Tnfaip8, Mmp11, Abcc5, Angptl8, F7,
Inha, Ggt5, Bfar, Sirt3, Lcn5, Nrde2, Acads, Ppp1r15a, Txnip, Ilrun, Ppa1, Nrep, Echs1, Arsa, Pfkp, Fuom, Glcci1, Slc5a11, Ptprd, Slc40a1, Ptpa, Stk32c, Zmym3, Il13, Sephs2,
Tmem45b, Sqle, Rbpms, Wbp2, H2-D1, Mtres1, Me1, Slc25a20, Mtfp1, Idua, Rnpepl1, Crygf, Tmem205, Hoxa9, Selenbp1, Pcdh12, Dipk1b, Alas1, Fars2, Steap4, Scd2, Hacd4, Adh1, Dtx2, Atp1a2,
Smim10l1, Sort1, Atg13, Aldh6a1, Ormdl3, Hs1bp3, Dolk, Xylt2, Rbp4, Ppp1r1b, Mcoln1, Gk, Tango2, Pomt1, Hectd3, Efcab14, Taldo1, Cavin2, Gnb5, Nrbp2, Nf2, Coro1b, Iigp1, Dcc, Aox1,
Nkain1, Ghr, Actn3, Gas6, Lonp2, Igfbp3, Mat2b, Pex11a, Pex14, Ogfod2, Epor, Dhrs1, Phyhd1, Uggt1, Col15a1, Defb10, Olfr64, Mia2, Sack1f, Ndufa10, Ocel1, Exoc6, Tmt1a, Atg7, Bkgd,
Sigmar1, Tecpr1, Gnai1, Cyhr1, Resf1, Bmp8a, Bscl2, Zfp704, Kyat3, Gphn, Lamb2, Cdo1, Mmd2, Abca3, Timm9, Sesn1, Foxred1, Scd1, Os9, Orm1, Mccc1, Abat, Trim41, Pinlyp, Ppp2r5b,
Gsdma, Fcgrt, Farp2, Unc119, Tmem135, Clec3b, Retnla, Cuta, Bace2, Sorl1, Ptch1, Gpaa1, Hexa, Man2b1, Oxa1l, Acp6, Atl2, Ap3d1, Slc25a11, Dnajc15, Emc9, Wipi1, Popdc1, Gale, Arhgef10,
Gsc, Pcca, Trak1, Tlcd2, Fgb, Echdc3, Coasy, Mrpl37, Cfd, Msra, Inmt, Vps26a, Srpx, Lamtor2, Cox15, Mrpl38, Acly, Abhd12, Plvap, Cd36, Pspn, Dmac2, Amacr, Fgf8, Pnpla7,
Acad10, Tab3, Cav2, Ndufb10, Surf1, Etfdh, Klra17, Stx18, Trafd1, Clmb, Rnasel, Limd1, Elmod3, Sparcl1, Cdk16, Sfi1, Cat, Ear1, Akap9, Ppara, Rhbdl1, Fam110c, Zfp771, Sardh, Nek9,
Pex5, Slc7a8, Immt, Kcnk3, Cdkn2a, Renbp, Agtr2, Ahsg, Cbr1, Nudt13, Stk38, Tspan7, Clpb, Cyp2j9, Smpdl3a, Zfp91, Serhl, Naga, Kcnb1, Brms1, Tspan17, L3hypdh, Prss29, Acot3, Cpt2,
Armh4, Tfrc, Nrip1, Dlst, Cyyr1, Psma1, Hopx, Cpa2, Hadh, Stx4a, Hspa12b, Ptges, Mul1, Retn, Snx10, Med12l, Fkbpl, Letmd1, Rab3a, Lipe, Tek, Tmeff2, Gda, Atp6v1e1, Derl1,
Cdip1, Txnrd3, Gpt, Coq6, Prdx3, Utrn, Tspan14, Marchf2, Ak3, Slc25a35, Uqcrc2, Espn, T2, Acer2, Gbp7, Pepd, Pnpla3, Ogn, Aoc3, Nudt7, Psmd4, Dpep1, Usp2, Pts, Sord,
Scara5, Rhbdl3, Slc9b2, Ophn1, Ncoa1, Macrod2, Fbn2, Ddhd2, Smoc1, Fap, Mto1, Hes6, Egln2, Pxmp4, Slc7a10, Mknk2, Gga2, Bckdha, Lmf1, Parp16, Marc2, Map3k4, Mmp2, Tgm2, Tmem268,
Brwd3, Tex46, Adcy6, Tyw1, Pank1, Hdac9, Use1, Nipsnap1, Akt2, Susd2, Tepsin, Notch1, Lama1, Col5a3, Hps3, Col9a2, Tsc22d3, Nudcd3, Rbck1, Akap1, Rpia, Abhd6, Macrod1, Aldh1a1, Ifi27l2b,
Csad, Cfb, Nupr1, Hycc2, Prkaca, Mid1ip1, Ptgr3, Chchd4, Got1, Mapk6, Klra7, Pygl, Neu1, Plcb2, Lgals3bp, Cd1d1, Sowahc, Cdkn2c, Meg3, Aldh4a1, Sgcd, Ano10, Decr1, Grn, Cyp27a1,
Aspn, Ceacam9, 2310061I04Rik, Mlxipl, Gyg1, Kif1c, Sirt4, Phb2, Slc1a3, Amy1, Mib2, Cpq, Nr1h3, Psme1, Pi4k2a, Ndrg2, Galm, Lhx5, Ces1f, Atf5, Ldlr, Fam117a, Skic2, Igf2r, Abcd3,
Acadsb, Mdh2, Tmem120b, Sobp, Ccdc71l, Huwe1, Spg7, Gria3, Glyctk, Dnajc28, Cdkl2, Cfap410, Apeh, Hoxa7, Ppargc1a, Timm50, Gamt, Vps37a, Pla2g15, Cnnm2, Mrpl9, Dele1, Zfp524, Cartpt, Tmem131l,
Glul, Slc12a7, Mtfr1l, Igf1, Timm44, Gpcpd1, Agrn, Adipor2, Ubn1, Ubl3, Ctsk, Stxbp2, Acacb, Dennd6a, Rfng, Pdcd4, Bltp2, Thrsp, Klf13, Zfp212, Syn2, Pim3, H2-K1, Marchf5, Scube2,
Vegfb, Sox5, Dhrs11, Atp5f1b, Prss12, Cntrl, Mroh1, Gpd1, Gys2, Galc, Samm50, Rassf3, Cyc1, Klf15, Ramp2, Clcn3, Pitx3, Aqp2, Map2k5, Dgat1, Dmgdh, Chchd3, Pgrmc2, Etfrf1, Gstt2,
Baiap2, Pgap2, Cul9, Crat, Abtb1, Ctns, Hsd17b12, Ndufaf1, Acd, Frmd4b, Dlat, Ube2i, Hacd3, S100a1, Endog, Cenpv, Cd320, Trap1, Chgb, Pard3b, Coq5, Islr, Plxna2, Hdhd3, Snrk,
Kmt2c, N4bp3, Flvcr2, Grpel1, Gbp2, Serpinb8, Vldlr, Retsat, Aldh1l1, Rbpms2, Ccnd2, Dhrs7, Fdx1, St8sia2, Slc41a3, Tbxa2r, Etfb, Dpp7, Afg3l2, Abca2, Sdhb, Emc2, Ace, Cyp2e1, Dbp,
Tmigd1, Klc4, Diaph2, Ezh1, Gfm1, Slc25a39, Acadm, Pycard, Slc25a26, Cxcl13, Cmc2, Xdh, Chchd10, Cd164, Ctsd, Rnf167, Sprr2j-ps, Dtnbp1, Dusp22, Mdh1, Borcs7, Reep6, Urod, Aco2, Chpt1,
Spsb3, Wdr13, Cdkn1c, Gata6, Tm7sf2, Adtrp, C030006K11Rik, Bcl6, Mmut, Asl, Ces1d, Bckdhb, St3gal1, Etfbkmt, Angpt2, Smim48, Tenm4, Asb9, Letm1, Ebf2, Aamdc, Pdpk1, Larp1b, Il23a, Impdh1,
Tmt1b, Snx21, Nacc2, Rpp25, Lrig1, Ablim1, Laptm4b, Adhfe1, Ak2, Gsn, Kdm4b, Nkiras2, Ranbp10, Gpld1, Sdha, Ubxn6, Lgals12, G3bp2, Lss, Coq10a, Ypel3, Eif4ebp1, Adi1, Nap1l4, A530016L24Rik,
Hsd17b8, Ciao3, Cnpy3, Hagh, Rnf123, Mettl27, Vdac1, Apoc4, Wnt16, Coq9, C1ra, Mapk10, Osbpl11, Rdh12, Vgll4, Sidt2, Mmp9, Fmo1, Tbc1d13, Mrps6, Stk11, Slc2a4, Mbd3, Mtss1, Pdhb,
Vsir, Slc44a3, Kat6b, Pgp, Polr2a, Cav1, Crtc3, Gc, Rad51d, Washc2, Cerk, Ldhb, Dmpk, Mrps22, Slc27a1, Slc4a4, Tle3, Rps6kb2, Pdk2, Eif4e3, Clcn4, Entpd5, Tusc2, Paqr4, Pex3,
Gabarapl1, Bag4, Plod2, Plekhh3, Cep131, Tbrg4, Dnajc7, Maf, Gucd1, Tmem242, Ndufv2, Gucy1a1, Elovl3, Alad, Arxes2, Stat5a, Card10, 4632415L05Rik, Ptn, Abca8a, Rreb1, Acaa1a, Etl4, Cyth1, Slc25a10,
Hpgd, Eln, Spef1, Hsd17b4, Stab1, Jchain, Fgf10, Ctsa, Tmem14c, Eci2, Acadvl, Aifm1, Ndufa9, Clstn3, Aldh1a7, Reg3d, Atad3a, Gnpat, Pla2g6, Arhgap20, Gucy1b1, Cyp27b1, Rora, Mcee, Fah,
Lcorl, Klk1b4, Ssbp2, Lbp, Slc25a23, Itgbl1, Dnmt3a, Mndal, Taf6l, Ptcd2, Npepl1, Ascc1, Adam17, Lrpprc, Ntrk2, Pde4dip, Idh3a, Znfx1, Ccnl2, Nktr, Sspn, Epb41, Csf3r, Cox7a1, Eaf2,
Ndufv3, Plin3, Dld, Cyb5b, Pwwp3a, Pemt, Sh3glb2, Tex264, Chrdl1, Mrps35, Lyst, Tecr, Mfn2, Coro2b, Dgat2, Adam12, Grtp1, Fgfrl1, Dnajb9, Ubxn8, Ing4, Ppp1r3c, Supt5, Acot5, Lgals4,
Npr3, Rhot2, Egln3, Celf2, Nrp2, 1810021B22Rik, Hexim1, Rmc1, Slc24a3, Gtf2i, Tep1, Paqr7, Osbpl2, Isoc1, Itga2b, Dcn, Crisp1, Abhd15, Dram2, Echdc2, Tbcel, Ttyh2, Hmbs, Lamc1, Uap1l1,
Gaa, Retreg2, Stim1, Glrx, Ptk2b, Ptprm, Entpd2, Acvr2b, Clic3, Pafah2, Tinag, Etfa, Lonp1, Lum, Etv3, Atp5f1d, Osr2, Ptgdr, Itgae, Ero1a, Slc16a2, Smim19, LOC100861853, Acaa2, Tnrc6c,
Ddit4, Ppnr, Smarcd2, Nos3, Cyp4b1, Clybl, Qdpr, Gadd45a, Hint2, Atf6, Lpcat3, Sdhc, Adra1a, Abhd5, Btd, Abhd14b, H4c8, Mpst, Crp, Trib3, Slc22a4, Slc39a9, Rab40b, Slc25a19, Chchd7,
Anks1, Hbp1, Ogfod3, Olfm1, Cyp2a12, Ecrg4, Ldb2, Fgf21, Dhrs4, Hsdl2, Reep3, Uqcrfs1, Krt36, Gprc5c, Klf9, Abcd2, Slc25a22, Ap1b1, Ndufa6, Ackr1, Rasa3, Slc16a1, Tpra1, Tnrc6b, Pctp,
Bri3, Ca11, Glb1, Arhgap5, Pikfyve, Ecsit, B3galt1, Epb41l4b, Cyp51, Aqp7, Spon1, Apoc1, Pkdcc, Pi4ka, Tha1, Eomes, Parm1, Itpka, Sulf2, Mcat, Slc25a44, C2, Wdr86, Spns1, Ngly1,
Ndufs2, Irs1, Zfp316, Cxcl12, Antkmt, Plin4, Dnase1l2, Fmo2, Itga7, Cog4, Cbx4, Snf8, Pik3r1, Mgat4b, Rell2, Suds3, Hmgcl, Ndufs7, Kif13a, Coq8a, Ndufv1, Serf2, Glud1, Agfg2, Abcb6,
Cmbl, Cd99l2, Postn, Tmem158, Mcrip2, Mertk, Mmab, Tiparp, Lipg, Agl, Eci1, Txnrd2, Agt, Cp, Mrpl55, Capn6, Cox19, Fyco1, Dcaf11, Hoga1, Slc22a23, Kmt5c, Slc31a1, Cbx6, Cox7a2l,
Uba7, Pgls, H1f0, Phkb, Arhgef12, Pcx, Gpr146, Dbt, Naxe, Sox6, Ear2, Lmo2, Dgcr6, Crebrf, Brdt, Tbc1d22a, Klrc1, Ncor1, Plbd2, Nsdhl, Ubqln1, Lamtor3, Hibch, Hmgcs2, Trim29,
Phb1, Lenep, Med25, C9orf72, Gatd3a, Opa3, Adig, Ogt, Jarid2, Ap3b1, Ifi203, Lias, Sbk1, Saa3, Kif21b, Gpd2, Mtch2, Rsrp1, Capn1, Auh, Hps1, Ahcyl2, Pag1, Atg101, Adcy9,
Pfkfb3, Aldh2, Lpgat1, Cluh, Sema4b, Rxrg, Cib2, Stab2, Klc2, Gpr155, Vps9d1, Itpk1, Tefm, Dusp18, Zfp672, Acaa1b, Slc25a42, Stx2, Plekha5, Isca2, Cables1, Tmem147, Tmem134, Sirt2, Pnpla8,
St6galnac6, Eef2k, Ccdc91, Gpi1, Lrrc20, Pmm1, Cyb561d2, Igfbp6, Rita1, Slc29a3, Apobr, Acat1, Mylip, Nfe2l1, Jag2, Gbe1, Gstm7, Sqor, Fkbp8, Lama2, Oxct1, Gys1, Dhrs7b, Spryd4, Ddit3,
Hmgcs1, Cebpa, Nkx3-2, Vti1a, Zscan26, Dnajb7, S100b, Mrps5, Dnaja3, Zfyve21, Trp53inp2, Map3k11, Egr1, Slc2a8, Fgf13, Ighm, Zdhhc7, Clec14a, Nbr1, Rnf146, Stat2, Ms4a4d, Ccdc136, Zmiz2, Grina,
Arl4a, Chd4, Il6ra, Tnfrsf8, Tob2, Mtmr1, Mbd6, Mc2r, Matn2, Plxnd1, Pla2g12a, Adora1, Slc22a3, Pdk4, Best2, Blvra, Ciapin1, Ap4s1, Arxes1, Apip, Hpca, Leng8, Tkt, Lpin1, Ppp1r15b,
Tmt1a2, Nln, Slc25a33, Tcn2, Echdc1, Ppargc1b, Cbs, Fbxl6, Sucla2, Mrpl45, Hebp1, Golga4, Mavs, Sorbs1, Psen2, Atg4d, Pmvk, Rbks, Slc25a25, Mrpl12, Abcf1, Stat1, Fbxl15, Tmem250, a,
Hadha, Pald1, B3galt2, Pptc7, Scaf4, Ppif, Comtd1, Sun2, Sh2b2, Npl, Spg21, Ppm1m, Mrpl34, Ovgp1, St3gal6, Adissp, Arap2, Srebf1, Pigyl, Pex19, Mvd, Selenop, Adck1, Plod1, H3c15,
Lrrc46, Mpc2, Slc25a51, Gcdh, Dapk1, Akr7a5, Pradc1, Ikbke, Peg3, Zfp703, Btf3l4, C2cd2, Naglu, Dpt, Slc5a6, Gm19531, Plin5, Greb1, Apoc2, Slc1a5, 2510009E07Rik, Gnao1, Mgst3, G0s2, Ddx6,
Nr4a3, Ccdc80, Fbh1, Mif4gd, Gdap10, Cs, Pbx4, Col4a2, Tle1, Gm20559, Ankzf1, Pcsk4, Lypd1, Ap5s1, N4bp2l1, Semg1, Plin2, Crtc2, Myod1, Miga2, Nampt, Ubac1, Hsd11b2, Tyk2, Tmcc3,
Gtpbp2, Aplp2, Fbxo9, Opa1, Rtn3, Col18a1, Slc37a4, Mrrf, Pla1a, Acot13, Fastkd1, Pdk1, Plrg1, Ap5m1, Tst, Creld1, Cacng2, Tmem53, Tdo2, Ctsf, Vps39, St3gal5, Zfand5, Dock9, Mgll,
Heph, Abcb8, Alpk2, Sox18, Pcmtd1, Rhoq, Afg3l1, Cpeb3, Lcn2, Lamb1, Rab3d, 2010003K11Rik, Coa5, Ptgr2, Hsd17b11, Scn1a, Pink1, Polg, Psap, Sdhd, Hvcn1, Fxyd1, Tomm40, Prkce, Upk1a,
Ntn1, Txn2, Fh1, Sgta, Tob1, Lipt1, Sc5d, Bphl, Adamtsl4, Dnajc11, Cpeb2, Galt, Tmem82, Lrrn1, Nid2, Slc27a4, Acad11, Kctd12, Poldip2, Bltp3a, Sycp3, Klhl24, Nabp1, Sh3bgrl2, Alkbh5,
Desi2, Fdxr, Rasd1, Prodh, Anp32a, Acss2, Rmnd5a, Pnrc2, Apmap, Nkg7, Qsox1, Bcl2l13, Hibadh, Plbd1, Mov10, Mc5r, Ppp1r1a, Pnpla2, Nfib, Deptor, Cldn1, Apoe, Isyna1, Dolpp1, Tnxb,
Rbm47, Appl2, Myo7a, Pcsk5, Dhrs3, Hspg2, Nsd1, Malat1, Dennd1a, Ca2, AU020206, Spmip10, Dhcr7, Cox8b, Pgm2, Gbp3, Apoc3, Sdsl, Angptl2, Syne2, Afg1l, Rxra, Suclg1, Pcbd2, Atosb,
Msrb2, Blmh, Fgfr2, Stk40, Stard7, F8, Mbtd1, Natd1, Eif4ebp2, Arhgap6, Ndufb8, Hsd11b1, Usp3, Nrl, Tshr, Rdm1, Oplah, Uckl1, Slit2, Angptl6, Prlr, Ermp1, Atg2a, Acot4, Aspa,
Agpat3, Tmem11, Agap1, Uqcc1, Ddt, Kdm5a, Svep1, Gjb6, Sil1, Mlycd, Gfm2, Ift140, Ankhd1, Ndufb3, Foxo1, Adipoq, Parp14, Dnajb2, Pld1, Pnkd, Sbno1, Abca1, Lyplal1, Cyp2c50, Fut7,
Gpt2, Pank3, Trpt1, Ech1, Pax5, Strbp, Ffar2, 1600014C10Rik, Onecut1, Pfkfb1, Mfsd8, Naxd, Ndufs1, Tysnd1, Ganc, Dus1l, Zfp30, Ube2h, Adam33, Ifih1, Med8, H2bc4, Aldh9a1, Nmnat1, Ltc4s,
Steep1, Myoz3, Pex13, Mknk1, Itpr2, Scarb1, Hr, Mrps2, Tpsb2, Eepd1, Hacl1, Snta1, Dguok, Osgin1, Egfl6, Ephx2, Acsl1, Vwa8, Rac2, Rmdn3, Stom, Ndrg1, Clec16a, Fasn, Cdk12,
Atp6v1c2, Tapbp, Aacs, C1qtnf12, Ndrg3, Map3k6, Lama4, Timp4, Casp9, Mecr, Rbms2, Cnot3, Pparg, Lgi4, Nudt19, Itih2, Kif3b, Igfbp5, Mpdu1, Reck, Tmem140, Fkbp5, Mef2d, Sh3pxd2a, Tex2,
Myo19, Rab9, Bcat2, Rmdn1, Cryba1, Dag1, Pik3r2, Lpl, Tagln3, Fbxw4, Cbr4, Dennd2d, Dhx58, Pex16, Babam2, Naa40, Trrap, Htra1, Hdac5, Acat2, Phtf2, Polr3gl, Sgk3, Htatip2, Elovl4,
Fbxo8, Nt5m, Rilpl2, Ecpas, Trappc3, Ptms, Slc26a6, C3, Hlcs, Pcyox1, Ginm1, Pex6, Cidec, Col20a1, Ptges2, Cyp2c70, Grhpr, Oxnad1, Atp8a1, Gba2, Cep15, Sfxn1, Cited4, BC017158, Mitf,
Acbd6, Creg1, Hfe, Dbi, Ttc23, Lcor, Dmrt2, Lmbr1l, Aco1, Armc12, Trf, Osbpl1a, Aif1, Ptger3, Tbc1d20, Adamts15, Ptp4a1, Atp6v1b2, Sfxn2, Cln3, Sntg2, Tdrp, Dppa3, Plaat3, Tbr1,
Ogdh, Scg2, Acadl, Fggy, Tmco4, Mrm3, Hnrnpul2
